ADRA1D
Homo sapiens, Harmonizome dataset LINCS L1000 CMAP CRISPR Knockout Consensus Signatures

adrenoceptor alpha 1D. Alpha-1-adrenergic receptors (alpha-1-ARs) are members of the G protein-coupled receptor superfamily. They activate mitogenic responses and regulate growth and proliferation of many cells. There are 3 alpha-1-AR subtypes: alpha-1A, -1B and -1D, all of which signal through the Gq/11 family of G-proteins and different subtypes show different patterns of activation. This gene encodes alpha-1D-adrenergic receptor. Similar to alpha-1B-adrenergic receptor gene, this gene comprises 2 exons and a single intron that interrupts the coding region. [provided by RefSeq, Jul 2008] (NCBI Entrez Gene Database, 146)

Link: https://ncbi.nlm.nih.gov/gene/146
Set type: gene perturbation
Association: gene-gene associations by differential expression of gene A following perturbation of gene B
Measurement: gene expression by L1000 assay

Increased expression (234):
FIS1, FABP4, DNAJA3, AZGP1, WDR7, AKR1B10, SPRED2, C1QA, EGR1, AGR2, GPX3, IL32, LGALS13, CXCL10, KRT17, IFI27, TNS3, AKAP8, TIMM17B, CCL19, VWF, SCGB2A2, BST2, CD93, CILP,
EGR2, CXCL9, SRC, COL4A5, ASPN, ZBTB20, TGFBI, PEG10, SERPINB5, PLAAT3, NOTCH2NLA, LGALS3BP, AKR1C2, SOX9, HSPG2, XIC, SCGB1D2, CD40, COL15A1, PLK2, IFI44L, CXCL14, HSPA1A, C1QB, CXCL13,
TM4SF1, BTG2, GAREM1, LUM, AKR1C3, MTUS1, CRYAB, TIMP3, ALDH1A1, TPSAB1, CA2, GNA11, FN1, A2M, PLVAP, HSPB8, TGFB1, PLA2G2A, AKR1C1, CST3, MAN2A1, C1R, C1S, FBLN1, KLK5,
FRY, PDGFC, ACKR3, GOLM1, CD163, GOLGA8A, MMP2, CHIC2, PTK2B, ID1, FBN2, TNFSF10, GCNT3, ZNF160, LYN, PHACTR2, MIR22HG, IFI6, ANXA5, GBP1, CAV1, IL1RN, CD36, GNAS, RIN2,
ISG15, TCF4, AMIGO2, NAV2, SCG5, RGS5, GABRE, SPINK1, NMU, TYMP, DUSP5, MBL2, ABCC3, FBXW12, AMOTL2, LY6E, COPS7A, GRK5, ARHGAP29, TXNL1, IDO1, NPIPB3, TFPI2, LDOC1, HOPX,
FLNA, ESR1, CCL8, S100A2, GBP2, KRT7, PTP4A3, ADIPOQ, KRT18, PBX1, LAMB3, PARP12, GIMAP4, AOC3, OASL, PDLIM5, TMEM165, CFB, MEX3D, GEM, NNMT, ZNF91, CLEC2B, TIMP1, ARNT2,
SCGB2A1, ABLIM3, CAV2, TRIB3, MX2, TCIM, PDZD2, UBR4, SPRY4, TAGLN, RND3, RGS16, ASNS, ZCCHC2, ADO, WDR13, TSC22D2, EGR3, MAOB, BAZ2B, IFIT1, ACKR1, REXO2, SNX7, NR4A1,
ZNF721, NEAT1, PMP22, TNS1, HSPB1, SERPINA1, NIBAN1, PLEKHM1, NCAM1, H1-0, FLRT3, ACTB, DCLK1, IFI44, ZNF532, NLRP2, CCR5, SKIC2, NPY1R, JUNB, CPB1, SUCO, ID3, MAPK6, GPX1,
RBM47, ANO1, STX3, KYNU, RHOD, SPARCL1, MMP7, GALNT6, IL18, SGK1, FOSB, PRKAR2B, ADAP2, NIT1, KRT16, PRKCZ, HAUS2, KRT14, PAFAH1B1, ALB, TXLNA, SLPI, ADIRF, CTSD, ADGRF5,
GZMA, DYNLL1, CDV3, FILIP1L, ABCC10, TSPAN13, AKAP10, TGFA, IFIT3

Decreased expression (235):
HERPUD1, HS2ST1, MMP12, MDFIC, RPS4Y1, S100A7, BBOX1, EIF1AY, CALB1, PRKCA, HMGCS1, ADD3, CSGALNACT1, LCN2, SERPINE2, NTS, GLDC, DDX3Y, CHN1, KRT19, CEMIP, ACTA2, BPHL, MAP7, TMEM158,
PENK, KDM5D, IGFBP2, DAXX, NELL2, IPO13, GJA1, STC1, TMT1A, WNT5A, KCNJ15, AMACR, CHAC1, HEPH, PRAME, SNCA, FAR2, CHPT1, METRN, MAP2K6, PSAT1, UCHL1, ALDH8A1, LTF, KCNJ16,
RARRES1, TCTA, EMX2, ACAT2, SELENBP1, NT5E, MME, NUDT21, SLCO4C1, PROM1, DEFA5, DKK1, S100A10, BAMBI, ZSCAN18, PELI1, GUCY2C, SLC12A1, SDC2, CA12, ADAMTS1, CHKB, SLC22A4, ITM2C, XPO7,
PDE4B, DOK5, SORL1, COBL, SLC7A11, MARCKS, DHRS9, LTBP1, PITX3, ALDH5A1, BTF3P11, SYBU, YPEL5, AOC1, QPCT, CDH1, CRYM, DPEP1, BMP4, EAF2, HSPA2, GMDS, ASCL1, PRUNE2, SET,
ECI2, NVL, LRRN3, GRB7, CLCA4, UQCRC2, PLK1, ASS1, DUOX2, TSPYL5, SLC3A1, FGFR3, MYB, MAGEA3, CYBA, ESD, KL, PDE4D, CXCL12, KRT13, CARMIL1, MAP1A, LCP1, MAL, DCXR,
CXCL8, COL3A1, SLC14A1, CXCL5, POSTN, DMD, HLA-DRA, CCR7, DEFA6, BPGM, FAM171A1, FXYD2, NEFM, BCL11A, ERAP2, CRELD2, ASRGL1, SH3YL1, CYP1B1, QPRT, FAM107A, CYP4A11, SERPINB9, ACTG2, BMP7,
IDI1, PCCA, ACOT13, ABCG2, SYT1, CLCA1, DDX11, REG1A, PGD, MSMO1, CDC20, IK, ACOX2, TCEA1, CEP15, GPR88, DPYS, CXCL3, GBA3, PCDH9, WFDC1, REG3A, S100A9, PITX1, PLIN3,
PHACTR1, MUC16, USP9Y, ARG1, GLYAT, MS4A1, BLNK, MFAP3L, PNMA8A, FAM149A, ADPRM, SNAP25, HOXC10, RAB31, POPDC3, ANXA1, PLAU, HLA-DPA1, CD99, SMARCA1, SLC2A5, GPA33, IRX5, RAB40B, CCT8,
CPM, PLG, ZNF329, CYTIP, TM4SF20, GET1, WT1, MAN1A1, TPD52L1, SPA17, FGFR4, SLC4A4, PITPNC1, SLC15A2, GNG7, NEBL, FDPS, COL1A2, PCYT2, B3GNT2, ZBTB18, IL1R1, FABP1, JAM2, HSD11B2,
STIMATE, IDH2, CCDC170, CORO2B, ABCC4, GLUL, ZNF165, AHCY, SLC16A4, HLA-DRB1
